Gene set: CPC008 A375 6H-ncgc00182357-01-10.0
Species: Homo sapiens
Database: Enrichr library LINCS L1000 Chem Pert
Set type: genes differentially expressed after treatment with a drug or compound
Resource: https://clue.io/

Up-regulated or higher (46):
AASS, ABAT, ABCA1, ADRA1A, AHR, ALDOB, ANKRD12, ASF1A, ATP5F1E, B3GALT1, BCL6, BID, BNC2, C6orf62, CASKIN2, CD81, CD93, CDHR1, CEP76, CLN3, DCUN1D4, DSP, DTL, DTNB, DUSP7,
EP300, ERGIC3, ERLIN1, ESR1, FN1, GULP1, HSPH1, IGHM, IL16, ITSN1, KANSL1L, NPRL3, NR0B1, NR0B2, PCCB, PMAIP1, PMM2, PTK2B, SLC35F6, SMNDC1, SYNGR3

Down-regulated or lower (22):
AK2, APEH, COL4A3, DBH, DOCK6, DTX2, GM2A, GRM4, LHFPL6, MRM1, MYO1F, TALDO1, TANC2, ZNF783, ZNF787, ZNF79, ZNHIT2, ZNHIT3, ZNHIT6, ZSCAN18, ZSCAN2, ZWILCH
